BB-25-NU80_0.01uM
Homo sapiens, Harmonizome dataset NIBR DRUG-seq U2OS MoA Box Gene Expression Profiles

Dose=0.01uM, 7-tert-butyl-6-(4-chloro-phenyl)-2-thioxo-2,3-dihydro-1H-pyrido[2,3-d]pyrimidin-4-one, TRPV1 (Vanilloid VR1 Receptor) Antagonists targeting TRPV1 (Novartis, 9950097)

Link: https://pubchem.ncbi.nlm.nih.gov/compound/9950097
Set type: drug perturbation
Association: gene-drug perturbation associations by differential expression of gene following drug perturbation
Measurement: gene expression by RNA-seq

Increased expression (15):
- RPL12 (ribosomal protein L12)
- NBEAL1 (neurobeachin like 1)
- APRT (adenine phosphoribosyltransferase)
- ATP5MF (ATP synthase membrane subunit f)
- CSNK2B (casein kinase 2 beta)
- RPL19 (ribosomal protein L19)
- TIMM8B (translocase of inner mitochondrial membrane 8 homolog B)
- ROMO1 (reactive oxygen species modulator 1)
- TMSB10 (thymosin beta 10)
- APOBEC3B (apolipoprotein B mRNA editing enzyme catalytic subunit 3B)
- ANXA2 (annexin A2)
- FAU (FAU ubiquitin like and ribosomal protein S30 fusion)
- RPL31 (ribosomal protein L31)
- RPS9 (ribosomal protein S9)
- SNRPD2 (small nuclear ribonucleoprotein D2 polypeptide)
